PINLYP
Homo sapiens, CM4AI KOLF21J CRISPRi Gene Perturbation Atlas, Harmonizome

Up-regulated genes (218):
AR, ZPLD1, UBXN6, PIK3CD, SDCCAG8, SLC26A1, TAT, CRTAM, C19orf44, KCNH3, INPP5D, SLC6A16, SYCP2L, ACOT12, MAG, CFAP126, FCMR, SFXN3, CHRNB2, FRMPD1, SAMD11, LEMD1, AVP, MORN5, SLC7A4,
SCGN, SPINK9, SLC5A1, ERVV-1, PGP, CST11, ERICH4, VMO1, TESPA1, TIAL1, GOLGA8K, SCN2B, DEFB134, BIRC3, RAET1E, PAG1, CA5A, TTC22, CHI3L2, MRPL4, ERVMER34-1, DIXDC1, YIPF7, CHST5, ISLR2,
RPS10, CFAP299, TFEB, TTC33, DNAJC28, LYVE1, P2RY6, LNX1, TNNI1, GALNT11, FAM240A, SUN5, FRG2C, LRIT3, BSND, NNMT, SIX6, SDC2, GPAT2, GPR107, ARMC12, GRTP1, HOMER1, CARD18, SLC22A13,
TMEM217, SLFN11, DCT, DDT, PCDHA7, TBC1D28, KCNK15, AKNAD1, AQP7, SYNGR2, C16orf78, NPPA, NOL4, TPRX1, CEP295NL, DYDC1, MAX, CERS6, POU4F3, AKR1B15, TAF1L, LRTM3, RNF227, UBXN10, TMEM278,
GPR12, SIGLEC15, PWP1, SLC37A2, TRIM55, FGF8, PTPN20, PITX1, ST18, TIMM17A, NTSR2, ALKAL1, CCL2, C2orf78, RNF112, HAL, H2BC9, CHRNG, TAGLN2, PRSS23, PLA2G5, OPRK1, FABP3, SPDEF, PENK,
ANAPC13, LAMP3, SDR16C5, PDE6C, FAM25A, ATP7A, MLN, PKDREJ, HSD17B2, C1QTNF9B, SMPD1, CALCOCO2, H3-5, TSPAN19, SYTL5, DMRTC1, OR51M1, HES7, ESPNL, TSC22D3, MAOB, SIPA1L3, DNAH8, PCDH8, CFAP65,
CDS1, PLK2, SMG6, TP53INP1, DMAC1, MOB2, CDK5R2, OPRL1, OTUD7A, LCNL1, C3orf22, ZNF771, DRICH1, PPP1R27, KCNA7, OIT3, PLGLB2, LRRC32, MS4A1, LOC124906010, MNX1, TBPL2, TRAF3IP3, KCND3, RYR1,
TMEM82, SLC39A12, LMOD3, SLC30A4, IL17F, HES2, NACA2, CFAP45, CYP2E1, CRYM, LOXL4, IZUMO3, MS4A10, SLC12A3, R3HDML, DNAJC13, EGFL7, C5orf52, TBX1, PRICKLE4, C4orf33, EPX, CHRNA6, ZNF492, C1orf232,
KHDC3L, FETUB, TIE1, PDGFC, SPINK14, ABCA4, HHAT, WDR93, MCM4, IL22RA1, OR13G1, PVR, CIAO3, PHF6, PCDHGB2, RNASE11, SERINC4, ATM
